# ELF4 KO MOUSE GSE15324 CREEDSID GENE 2838

Organism: Mus musculus
Source: Enrichr library TF Perturbations Followed by Expression
Set type: genes differentially expressed after knockdown, knockout, mutation or overexpression of the named gene
Resource: http://www.ncbi.nlm.nih.gov/geo/

Up-regulated or higher (384):
Stk10 Bex3 Pcbp1 Mcur1 Park7 Ap2m1 Prelid1 Arhgef1 Pom121 Ptpn6 Fam32a Laptm4a Bach2 Cox4i1 Cdc25b Elovl5 Higd2a Gzma Luc7l3 Rtn3 Parp9 Ttc13 Ciao1 Klf2 Nlrc5
Rnf145 Ypel3 Btla Tnfaip8l2 Cyb5a Unc50 Prkch Sorl1 Eif3i Plekhg2 Ctsd Cd5 Rfx5 Cdk4 Cct5 Rnf38 Tpm4 S100a10 Ap1m1 Dmac1 Rapgef2 Psmd3 Rnf187 Fam117a Gnb2
Klhdc2 Baiap3 Ptp4a2 F2r Tnfrsf25 Cst7 Ifngr1 Aprt Prex1 Dnaja1 Arl6ip1 Spcs1 P4hb Rpn1 Cyc1 Tcp1 Trim25 Hp1bp3 Bank1 Dap Atp5f1d Eif3g Trim59 Psme1 Rap1b
Eif3d Atp1b3 Anapc5 Hdac11 Selplg Ywhaq Ddx17 Hmox2 Psma5 Plac8 Ctdp1 Dock2 Rpl36a Ctbp1 Tspan13 Lamp1 Mcl1 Cxcr3 Prpf8 Ppic Prkar1a Sesn1 Ifi35 Nrip2 Setx
Cd6 St6gal1 Il7r Itgae Sumo2 Srp9 Grn Hmgn1 Nkg7 Tent5c Ctdsp2 Snap47 Nop10 Ikzf1 Pde3b Ptbp1 Crlf3 Vdac3 Gid8 Pigp Uba2 Klhdc3 Nfatc3 Atp5mc3 Selenop
Tbc1d10c Dbp Eif3f Leprotl1 Hnrnpk Fen1 Rasa3 Lef1 Pgk1 Ppib Eomes Iglc2 Adat2 Sp1 Btg1 Commd4 Stat1 Dhx15 Tmem131 Ptpn22 Ranbp10 Ngly1 Mogs Polr2b Cd7
Gps1 Gnai3 Ano6 Hopx Il18r1 Snrk GIMAP3P Tent5a Lsp1 Gpr18 Ccne1 Prkcq Pbrm1 Cbfb Gpx4 Tbca Ldha Psenen Wdr82 Epc2 Kbtbd2 Cacybp Nsun2 Naxd S1pr4
S100a8 Hsd17b4 Cops9 Casp2 Impdh1 Tfg Ndufs7 Kcnn4 Snx17 Calm2 Pcna Mdh2 Rtcb Ndufb11 Cdc42se1 Acadm Sumo1 Dgka Fth1 Psmc4 Fyb1 Rheb Fnta Emp3 Dtx3l
Stmn1 Ybx3 Ppp1r13b Msn Atp6v1g1 Unc5cl Ssh2 Dnajc15 Vps28 Ahcy Wipf1 Frmd8 Stat4 Tent4b Zmpste24 Ccl5 Ccm2 Card6 Cd3e Ago1 Sbk1 Dvl1 Lactb Atp1b1 Klrd1
Srp68 Chordc1 Ifi27 Pabpn1 Arid5a Ctse Hint1 Chsy1 Smc4 G0s2 Hnrnpa3 Atp5f1a Slc44a2 Prpsap1 Fam78a H2az1 Adnp Gtf2i Rpl10a Golga7 Lamtor3 Tmem71 Arl4c GVINP1 Emc3
Abtb3 Psmb3 Kdm3a Pik3cd Flna Pik3ip1 Sptan1 Plaat3 Paip2 Ciao2b Unkl Ndufv3 Cxcr6 Prdx2 Rnf7 Rabggtb Itm2b Psme2 Dnajc9 Taldo1 Cd74 Lypd6b Blmh Gramd1a Sema4a
Hcst Mcts1 Tmem259 Serf2 Slc12a7 Sema4f Paics Sptssa Lck Fam168b Nup153 Dcaf11 H3f3a Itm2a Mrps16 Nek9 Enc1 Gabarap Acot9 Ndufv1 S100a9 Selenow Cpne1 Spn Jchain
Gmfg Sell Degs1 Fam234a Sgk1 Cct6a Marchf6 Commd5 Ctsw Jak1 Ctnnb1 Nsfl1c Pld3 Srsf4 Klhl6 Akap11 Smad4 Akr1a1 Dapl1 Septin9 Ndufa6 Arhgap9 Bcl11b Atp6v1d Atp11b
Lat Wnk1 Larp4b Hax1 Emg1 Vdac2 Mast3 Sash3 Gbp2 Atp5f1b Snip1 Rbbp4 Appl2 Nptn Use1 Rps25 Cd9 Mylip Arhgef18 Rragc Twf2 Eif4a2 Rras2 Pde2a Ptprcap
Tcp11l2 Cd96 Gramd2b Eif4b Clk1 Actg1 Llgl1 Rgs10 Rbbp7 Rpa1 Ets1 Psmb5 Gimap4 Dnajc8 Atf7ip Psmb9 Oat Mrfap1 Kpna2 Trim56 Hspd1 Npm1 Fam107b Saraf N4bp2
Rtp4 Kpna4 Cdk5rap1 Cd8b1 Cd28 Lbr Tnks2 Ncf1 Flot1

Down-regulated or lower (115):
- Rpl26 (ribosomal protein L26)
- Rpl7a (ribosomal protein L7A)
- Arpc1b (actin related protein 2/3 complex, subunit 1B)
- Rpl14 (ribosomal protein L14)
- Uqcc5 (ubiquinol-cytochrome c reductase complex assembly factor 5)
- Sertad1 (SERTA domain containing 1)
- Rpl23 (ribosomal protein L23)
- Tnfaip3 (tumor necrosis factor, alpha-induced protein 3)
- Vim (vimentin)
- Fau (FAU ubiquitin like and ribosomal protein S30 fusion)
- Chmp4b (charged multivesicular body protein 4B)
- Rpl19 (ribosomal protein L19)
- Rps17 (ribosomal protein S17)
- Nt5c (5',3'-nucleotidase, cytosolic)
- Rps14 (ribosomal protein S14)
- Srsf5 (serine and arginine-rich splicing factor 5)
- Rplp0 (ribosomal protein lateral stalk subunit P0)
- Prmt1 (protein arginine N-methyltransferase 1)
- Lcp1 (lymphocyte cytosolic protein 1)
- Ctss (cathepsin S)
- Nfkbia (nuclear factor of kappa light polypeptide gene enhancer in B cells inhibitor, alpha)
- Dnajb9 (DnaJ heat shock protein family (Hsp40) member B9)
- Rpl27a (ribosomal protein L27A)
- Snhg6 (small nucleolar RNA host gene 6)
- Junb (jun B proto-oncogene, AP-1 transcription factor subunit)
- Lgals1 (lectin, galactose binding, soluble 1)
- Rpsa (ribosomal protein SA)
- Rpl5 (ribosomal protein L5)
- Tpt1 (tumor protein, translationally-controlled 1)
- Cd69 (CD69 antigen)
- Rpl28 (ribosomal protein L28)
- Cfl1 (cofilin 1, non-muscle)
- Shisa5 (shisa family member 5)
- Klf4 (Kruppel-like transcription factor 4 (gut))
- Uqcrb (ubiquinol-cytochrome c reductase binding protein)
- Rplp2 (ribosomal protein lateral stalk subunit P2)
- Ifi209 (interferon activated gene 209)
- Myl12b (myosin, light chain 12B, regulatory)
- Zfp36l2 (zinc finger protein 36, C3H type-like 2)
- Cox5b (cytochrome c oxidase subunit 5B)
- Tuba1c (tubulin, alpha 1C)
- Ppp1r15a (protein phosphatase 1, regulatory subunit 15A)
- Rps7 (ribosomal protein S7)
- Med18 (mediator complex subunit 18)
- Zdhhc14 (zinc finger, DHHC domain containing 14)
- Odc1 (ornithine decarboxylase, structural 1)
- Rpl35a (ribosomal protein L35A)
- Rplp1 (ribosomal protein lateral stalk subunit P1)
- Rps12 (ribosomal protein S12)
- Hexim1 (hexamethylene bis-acetamide inducible 1)
- Rpl8 (ribosomal protein L8)
- Nherf1 (NHERF family PDZ scaffold protein 1)
- H3f3b (H3.3 histone B)
- Rpl36al (ribosomal protein L36A-like)
- Ero1a (endoplasmic reticulum oxidoreductase 1 alpha)
- Ppp4c (protein phosphatase 4, catalytic subunit)
- Pnrc1 (proline-rich nuclear receptor coactivator 1)
- Dusp2 (dual specificity phosphatase 2)
- Rpl13a (ribosomal protein L13A)
- Tkt (transketolase)
- Crip1 (cysteine-rich protein 1)
- Rpl18a (ribosomal protein L18A)
- Rpl18 (ribosomal protein L18)
- Rpl23a (ribosomal protein L23A)
- Rgs1 (regulator of G-protein signaling 1)
- Abracl (ABRA C-terminal like)
- Cd48 (CD48 antigen)
- Thy1 (thymus cell antigen 1, theta)
- Rpl35 (ribosomal protein L35)
- Pabpc1 (poly(A) binding protein, cytoplasmic 1)
- Ifng (interferon gamma)
- Rpl4 (ribosomal protein L4)
- Zfp36 (zinc finger protein 36)
- Rpl37a (ribosomal protein L37a)
- Nr4a1 (nuclear receptor subfamily 4, group A, member 1)
- Rps19 (ribosomal protein S19)
- Ier2 (immediate early response 2)
- Hnrnpa1 (heterogeneous nuclear ribonucleoprotein A1)
- S100a11 (S100 calcium binding protein A11)
- Ly6e (lymphocyte antigen 6 family member E)
- Rpl21 (ribosomal protein L21)
- Ncf4 (neutrophil cytosolic factor 4)
- Rps8 (ribosomal protein S8)
- Rpl10 (ribosomal protein L10)
- Jun (Jun proto-oncogene, AP-1 transcription factor subunit)
- Mettl9 (methyltransferase like 9)
- Rpl41 (ribosomal protein L41)
- Hspa5 (heat shock protein family A (Hsp70) member 5)
- Gas5 (growth arrest specific 5)
- Oaz1 (ornithine decarboxylase antizyme 1)
- Gpx1 (glutathione peroxidase 1)
- Rpl9 (ribosomal protein L9)
- Rps2 (ribosomal protein S2)
- Rps28 (ribosomal protein S28)
- Rps15 (ribosomal protein S15)
- Rpl38 (ribosomal protein L38)
- Eif1 (eukaryotic translation initiation factor 1)
- Rps11 (ribosomal protein S11)
- Rpl32 (ribosomal protein L32)
- Ndufa13 (NADH:ubiquinone oxidoreductase subunit A13)
- Rps26 (ribosomal protein S26)
- Dusp1 (dual specificity phosphatase 1)
- Ptma (prothymosin alpha)
- Klf6 (Kruppel-like transcription factor 6)
- Socs3 (suppressor of cytokine signaling 3)
- Ubc (ubiquitin C)
- Rpl17 (ribosomal protein L17)
- Arhgdib (Rho, GDP dissociation inhibitor beta)
- Sec61b (SEC61 translocon subunit beta)
- Fos (Fos proto-oncogene, AP-1 transcription factor subunit)
- Samhd1 (SAM domain and HD domain, 1)
- Rps29 (ribosomal protein S29)
- Ccnl1 (cyclin L1)
- Rps5 (ribosomal protein S5)
- Phf5a (PHD finger protein 5A)

Study: GSE15324
